Organism: Homo sapiens
Source: Enrichr library LINCS L1000 Chem Pert
Set type: genes differentially expressed after treatment with a drug or compound
Resource: https://clue.io/

Up-regulated or higher (79):
- AARS1 (alanyl-tRNA synthetase 1)
- AGR2 (anterior gradient 2, protein disulphide isomerase family member)
- AGTR1 (angiotensin II receptor type 1)
- AKR1B1 (aldo-keto reductase family 1 member B)
- ALDH3B1 (aldehyde dehydrogenase 3 family member B1)
- ASNS (asparagine synthetase (glutamine-hydrolyzing))
- ASS1 (argininosuccinate synthase 1)
- BANK1 (B cell scaffold protein with ankyrin repeats 1)
- BASP1 (brain abundant membrane attached signal protein 1)
- BIK (BCL2 interacting killer)
- BZW2 (basic leucine zipper and W2 domains 2)
- C3 (complement C3)
- CARS1 (cysteinyl-tRNA synthetase 1)
- CCDC92 (coiled-coil domain containing 92)
- CCN2 (cellular communication network factor 2)
- CCPG1 (cell cycle progression 1)
- CDH1 (cadherin 1)
- CDKN1C (cyclin dependent kinase inhibitor 1C)
- CHAC1 (ChaC glutathione specific gamma-glutamylcyclotransferase 1)
- CLCN3 (Cl-/H+ antiporter 3)
- CLGN (calmegin)
- CTH (cystathionine gamma-lyase)
- CTSB (cathepsin B)
- CTSD (cathepsin D)
- CYBA (cytochrome b-245 alpha chain)
- CYBB (cytochrome b-245 beta chain)
- EIF1AY (eukaryotic translation initiation factor 1A Y-linked)
- EPHB2 (EPH receptor B2)
- FUCA1 (alpha-L-fucosidase 1)
- GAS6 (growth arrest specific 6)
- GDF15 (growth differentiation factor 15)
- GPNMB (glycoprotein nmb)
- GPX1 (glutathione peroxidase 1)
- GPX2 (glutathione peroxidase 2)
- HLA-DPA1 (major histocompatibility complex, class II, DP alpha 1)
- HMGCS1 (3-hydroxy-3-methylglutaryl-CoA synthase 1)
- HOOK2 (hook microtubule tethering protein 2)
- HYOU1 (hypoxia up-regulated 1)
- IFI27 (interferon alpha inducible protein 27)
- IGF1R (insulin like growth factor 1 receptor)
- IGFBP7 (insulin like growth factor binding protein 7)
- IL6R (interleukin 6 receptor)
- IRS2 (insulin receptor substrate 2)
- LAT2 (linker for activation of T cells family member 2)
- LCN2 (lipocalin 2)
- LPAR2 (lysophosphatidic acid receptor 2)
- LXN (latexin)
- LYZ (lysozyme)
- MAN1C1 (mannosidase alpha class 1C member 1)
- MSLN (mesothelin)
- NUPR1 (nuclear protein 1, transcriptional regulator)
- PDGFD (platelet derived growth factor D)
- PLA2G2A (phospholipase A2 group IIA)
- PRSS23 (serine protease 23)
- PSAT1 (phosphoserine aminotransferase 1)
- PTGDS (prostaglandin D2 synthase)
- PTX3 (pentraxin 3)
- RALGDS (ral guanine nucleotide dissociation stimulator)
- RARRES1 (retinoic acid receptor responder 1)
- RHOBTB3 (Rho related BTB domain containing 3)
- RPS4Y1 (ribosomal protein S4 Y-linked 1)
- RRAD (RRAD, Ras related glycolysis inhibitor and calcium channel regulator)
- S100P (S100 calcium binding protein P)
- SCGB1A1 (secretoglobin family 1A member 1)
- SEL1L3 (SEL1L family member 3)
- SERPINB4 (serpin family B member 4)
- SH3YL1 (SH3 and SYLF domain containing 1)
- SLC75A1 (solute carrier family 75 member 1)
- SNHG32 (small nucleolar RNA host gene 32)
- SQSTM1 (sequestosome 1)
- SRGN (serglycin)
- STOM (stomatin)
- TERT (telomerase reverse transcriptase)
- TFF3 (trefoil factor 3)
- TRIM8 (tripartite motif containing 8)
- TSPAN13 (tetraspanin 13)
- UCHL1 (ubiquitin C-terminal hydrolase L1)
- UPK1B (uroplakin 1B)
- WDR45 (WD repeat domain 45)

Down-regulated or lower (61):
- AUTS2 (activator of transcription and developmental regulator AUTS2)
- EIF5A (eukaryotic translation initiation factor 5A)
- FCER1A (Fc epsilon receptor Ia)
- DNAJA1 (DnaJ heat shock protein family (Hsp40) member A1)
- FAIM (Fas apoptotic inhibitory molecule)
- MAPKAPK3 (MAPK activated protein kinase 3)
- HPRT1 (hypoxanthine phosphoribosyltransferase 1)
- SPC25 (SPC25 component of NDC80 kinetochore complex)
- CALM3 (calmodulin 3)
- SRSF7 (serine and arginine rich splicing factor 7)
- APOBEC3B (apolipoprotein B mRNA editing enzyme catalytic subunit 3B)
- SDC2 (syndecan 2)
- ATAD2 (ATPase family AAA domain containing 2)
- COL5A1 (collagen type V alpha 1 chain)
- IPO13 (importin 13)
- CCNA2 (cyclin A2)
- TRIM14 (tripartite motif containing 14)
- PLPBP (pyridoxal phosphate binding protein)
- MLLT11 (MLLT11 transcription factor 7 cofactor)
- ARHGDIA (Rho GDP dissociation inhibitor alpha)
- NUP85 (nucleoporin 85)
- ZNF395 (zinc finger protein 395)
- CBR3 (carbonyl reductase 3)
- LMNB1 (lamin B1)
- EXOSC4 (exosome component 4)
- SLC5A6 (solute carrier family 5 member 6)
- IGFBP3 (insulin like growth factor binding protein 3)
- MYBL2 (MYB proto-oncogene like 2)
- VCAN (versican)
- IGHM (immunoglobulin heavy constant mu)
- CTSZ (cathepsin Z)
- RFC3 (replication factor C subunit 3)
- STMN1 (stathmin 1)
- EFHD1 (EF-hand domain family member D1)
- AK4 (adenylate kinase 4)
- RRM2 (ribonucleotide reductase regulatory subunit M2)
- KPNA2 (karyopherin subunit alpha 2)
- CRLF1 (cytokine receptor like factor 1)
- PLCB1 (phospholipase C beta 1)
- ETNPPL (ethanolamine-phosphate phospho-lyase)
- KLK5 (kallikrein related peptidase 5)
- PIK3R1 (phosphoinositide-3-kinase regulatory subunit 1)
- POSTN (periostin)
- HSPH1 (heat shock protein family H (Hsp110) member 1)
- SHB (SH2 domain containing adaptor protein B)
- WNT5A (Wnt family member 5A)
- PTPRZ1 (protein tyrosine phosphatase receptor type Z1)
- CXCL14 (C-X-C motif chemokine ligand 14)
- AZGP1 (alpha-2-glycoprotein 1, zinc-binding)
- ENC1 (ectodermal-neural cortex 1)
- GINS2 (GINS complex subunit 2)
- HTRA1 (HtrA serine peptidase 1)
- KIF20A (kinesin family member 20A)
- GLIPR1 (GLI pathogenesis related 1)
- PPP1CB (protein phosphatase 1 catalytic subunit beta)
- HAT1 (histone acetyltransferase 1)
- OIP5 (Opa interacting protein 5)
- NRGN (neurogranin)
- S100A9 (S100 calcium binding protein A9)
- H4C3 (H4 clustered histone 3)
- PRKCB (protein kinase C beta)

Set: LJP009 PC3 24H-GSK-2334470-10
